# BRD-K00877314

Organism: Homo sapiens
Source: Harmonizome dataset LINCS L1000 CMAP Chemical Perturbation Consensus Signatures
Set type: small molecule perturbation
Association: gene-small molecule associations by differential expression of gene following small molecule perturbation
Measurement: gene expression by L1000 assay

Increased expression (215):
KRT20, LAIR1, KIF5C, MT3, RND2, CIB1, GABRB1, PEX11A, PLA2G5, IGLL1, MPO, HIF3A, MIR9-1HG, ZNF107, GCG, LLGL2, CEBPA, ZER1, HLA-DOA, DCXR, ADISSP, DPY19L2P2, CAMK2G, INPP5A, ATP1B2,
GGA2, C2CD2L, FUT9, SPEG, BCL11A, GUCA2B, RASGRP2, AQP8, CA7, EIPR1, INE1, PDE6D, NR2E1, HSP90AA1, CYP46A1, IDH2, ARMCX4, ZNF85, SLC25A22, PRR5L, SLC1A1, SLCO1C1, NCKAP1L, DPF3, MMP11,
NTSR2, CA4, POLR2L, GUCA2A, TK1, PNPLA2, KLHL23, MS4A12, KDM5B, JPT1, DGKG, ZNF177, EPCIP, CIITA, ARRB2, SCAI, POLR2F, MRPL4, KCNQ1, HPCAL4, GPM6A, DUSP26, CCDC85B, RHPN1-AS1, ALPG,
SIDT1, GSTM1, GSTM4, ILK, ACOT11, ORC3, AP1B1, PEX16, POLG, FBXO41, NXPH4, HMGN1, INSL5, MIR600HG, MARCHF2, ARHGEF9, PCBP3, KREMEN2, SLC4A4, ZNF529, OMG, PRR13, TSPOAP1, SLC16A10, RBBP5,
AHSA1, AKR1A1, MPHOSPH6, ARHGAP44, DOP1B, ACSBG1, LEFTY1, MEG3, CLCA1, PGK1, S100A14, HPCAL1, GNG3, REEP2, SSBP3, DLST, DNTT, ARMC7, RECQL4, EFNA3, MAPT, PITX1, SLC20A2, CD99, SNRNP25,
POLE, MGAT4A, MEP1B, RIMS3, DNM2, IQGAP2, CSPG5, ARHGEF18, BRINP3, GRIN2C, HIRA, ABCB8, BAHCC1, BSPRY, CBY1, TREM2, RAB5C, ADORA3, VIPR1, FIG4, EEF1A2, IGSF6, NTSR1, MGST3, UGT2B17,
CCRL2, ACTR3B, MACROH2A1, OAZ3, TRIM14, ADAM22, PKD1, TDRD1, SLITRK2, DIRAS3, GPS1, SLC2A4RG, OSM, DCLK2, SCN2A, LDB3, NDP, RNASE2, NXPE4, SLC16A3, GFOD2, IQSEC2, ATP1B3, CDKL3, CFL1,
SNTA1, KLHDC8A, NFIX, JOSD1, ID3, AK4, EFNA4, PEG3, THRA, INA, IDH1, RNF121, GNAO1, ATP5F1C, WASF1, SFMBT1, PPP1R1A, TFRC, ZCCHC2, PRTN3, GRIA1, ETHE1, GPA33, PDLIM3, NR3C2,
PPP6R3, CPT1A, AP1S1, PTPRO, UQCR10, OTUB1, SLC8B1, MSR1, PHKA1, GPC5, ADRA2B, FAM234B, PPP1R14D, KCNMB1, CCDC88A

Decreased expression (185):
TIMP1, TNFRSF10B, BHLHE40, TFPI, EGFR, SP2, DEFB4A, AMOTL2, ACVR1, TPBG, ARHGEF2, PHC2, CDK17, RBBP8, PDE1A, DNAJB12, CREBBP, WDR45, TRIM8, PROS1, DRAM1, RASSF9, KCNK15, TYMS, TMEM39A,
LIPC, IL6ST, PRDM1, PIEZO2, NAB1, VPS52, NRIP1, IL37, SRSF4, GAREM1, OLFML2B, SVEP1, PXDC1, TRAF1, CXCL2, ARHGEF5, SPON2, PTPN2, NDE1, BAZ2B, CREB5, TCHH, BPIFA1, NNMT, C1R,
LRP4, TNN, STAT5A, SMAD3, LIF, BICC1, DYNC1LI1, IGF1, LAMA2, LAMC2, COL14A1, LCMT2, CYP7B1, EPS8, NFKB1, ZBTB38, ALDH1A3, UTP11, STAG1, TOPBP1, BABAM2, CCN4, STS, TMEM176B, CFH,
VEGFD, GUCY1A2, GRB10, CYP7A1, KYAT3, RELB, KBTBD2, ZHX2, DUSP5, IL5RA, ALX1, PKP4, FBLN2, EXOSC10, CYP1B1, ANKRD40, IGFBP6, SPRY2, TMEM176A, KERA, HEY2, ZNF318, TTC17, MEOX1, AGA,
ABL2, CTSL, TEC, SLC12A7, BTG2-DT, SASH1, TNFRSF17, IL18R1, MAST4, TENT4A, PANX1, SELP, MARCHF6, GTF2IRD1, COL2A1, OBP2A, CXCL1, ATXN2, ITPKC, SECISBP2, ROBO1, CLDN1, NPY5R, TMEM87A, COL16A1,
CRTAP, AKAP8, CFB, DKK1, SOD3, SPRY1, POU2AF1, ADGRG2, KCNJ15, FBXO22, RNF39, TJP2, BHMT2, AIM2, TRIOBP, SNW1, SMAD2, PPRC1, NR2C1, ABCC2, LIMS3, GTF3C2, CHAD, GAS7, GLB1L,
SPANXD, TAF1D, NID1, GSDME, MYC, MYG1, EWSR1, VWF, SALL1, CLDN16, C1S, PLK2, LGALS14, XBP1, SLC20A1, PER2, ERBB3, FOXA2, PTGFR, PLEKHA4, MAFF, GMEB2, SSX1, AMPH, DNASE1L1,
DCBLD2, TXLNA, OSMR, ENTPD4, MEOX2, PTHLH, SPG11, ZCCHC8, MARK1, KCNB2
